# GSE199606 2 V 0 RICIN MOUSE

Organism: Mus musculus
Source: Enrichr library RummaGEO DrugPerturbations 2025
Set type: genes differentially expressed after treatment with a drug or compound
Resource: https://rummageo.com/

Up-regulated or higher (32):
- Aaas (achalasia, adrenocortical insufficiency, alacrimia)
- Armc12 (armadillo repeat containing 12)
- Asic5 (acid-sensing ion channel family member 5)
- Bpifb2 (BPI fold containing family B, member 2)
- Cmss1 (cms small ribosomal subunit 1)
- Cpt1c (carnitine palmitoyltransferase 1c)
- Ctc1 (CTS telomere maintenance complex component 1)
- Gp1bb (glycoprotein Ib, beta polypeptide)
- Grxcr2 (glutaredoxin, cysteine rich 2)
- Hpgds (hematopoietic prostaglandin D synthase)
- Htr4 (5 hydroxytryptamine (serotonin) receptor 4)
- IFI27L2
- Kcnj4 (potassium inwardly-rectifying channel, subfamily J, member 4)
- Mdk (midkine)
- Nhej1 (non-homologous end joining factor 1)
- Nr5a1 (nuclear receptor subfamily 5, group A, member 1)
- Padi6 (peptidyl arginine deiminase, type VI)
- Poc1a (POC1 centriolar protein A)
- Psrc1 (proline/serine-rich coiled-coil 1)
- Pgf (placental growth factor)
- Pyroxd2 (pyridine nucleotide-disulphide oxidoreductase domain 2)
- Ramp3 (receptor (calcitonin) activity modifying protein 3)
- Rasgrf1 (RAS protein-specific guanine nucleotide-releasing factor 1)
- Cck (cholecystokinin)
- Scart1 (scavenger receptor family member expressed on T cells 1)
- Slc32a1 (solute carrier family 32 (GABA vesicular transporter), member 1)
- Slc75a1 (solute carrier family 75 member 1)
- Tmem219 (transmembrane protein 219)
- Tnfsf11 (tumor necrosis factor (ligand) superfamily, member 11)
- Trem2 (triggering receptor expressed on myeloid cells 2)
- Ttc13 (tetratricopeptide repeat domain 13)
- Uap1l1 (UDP-N-acetylglucosamine pyrophosphorylase 1 like 1)

Down-regulated or lower (27):
Arhgef38, Ccnd2, Cpne4, D5Ertd579e, F2rl2, Fabp1, Hdhd2, Htr2c, Kera, Klrg1, Kmo, Lfng, Mpg, Myd88, Myog, Naaa, Nbas, Prkcq, Rflna, Rgs9, Samd8, Sh2d7, Tecrl, Tfec, Tnfrsf9,
Ubn2, Wnt2b

Study: GSE199606
